Gene list: TLK2
Species: Homo sapiens
Database: Harmonizome dataset LINCS L1000 CMAP CRISPR Knockout Consensus Signatures
Description: tousled-like kinase 2. This gene encodes a nuclear serine/threonine kinase that was first identified in Arabidopsis. The encoded protein is thought to function in the regulation of chromatin assembly in the S phase of the cell cycle by regulating the levels of a histone H3/H4 chaperone. This protein is associated with double-strand break repair of DNA damage caused by radiation. Pseudogenes of this gene are present on chromosomes 10 and 17. Alternate splicing results in multiple transcript variants. [provided by RefSeq, Sep 2013] (NCBI Entrez Gene Database, 11011)
Link: https://ncbi.nlm.nih.gov/gene/11011
Set type: gene perturbation
Association: gene-gene associations by differential expression of gene A following perturbation of gene B
Measurement: gene expression by L1000 assay

Increased expression (250):
UCP2, LCN2, MAFB, EGR3, BTG2, TFF1, BST2, IFITM1, MT1F, SYNM, TNFSF10, CXCL1, CXCL2, ZNF395, CXCL12, THBD, RARRES1, MT1X, MDK, PTK2, AMIGO2, MT1E, SRGN, TBX3, NT5E,
ARID4A, TGFBI, MGP, AGR2, NUDT4, JAG1, SFRP1, COL4A5, CST3, EPHB2, NSG1, BIK, LGALS3, PIK3IP1, RIN2, IDH2, GREB1, CBR3, GBP1, MATN2, LSM5, PDCD4, VWF, CHST15, PLK1,
OLFM4, MT1H, CSGALNACT1, TRPS1, SERPINB9, RUNX3, GIMAP4, DACH1, ADD3, RNASET2, H1-0, PLAT, TCN1, NID2, ZNF185, TNFRSF10B, TM7SF2, MT1G, TPM2, ACP3, IL1R1, IER2, CD93, EHF, MXI1,
PTGES, TGFB1I1, COL18A1, GALNT6, LGALS1, CEBPB, NFIB, TMX4, SLC12A2, ELK3, BHLHE41, PTCH1, C2CD2, ADGRE5, MT1HL1, MMP9, DHRS3, LGMN, SLC30A1, ALDH1A3, GATA6, BANK1, GZMK, NRN1, GPR137B,
SOX9, NQO1, TIMM9, ANO1, VEGFC, PPP3CA, PIK3C2B, FRMD4B, SPARCL1, MKNK2, CNTN1, MT2A, TRIM22, STAT6, PLXNB2, CCNF, TMEM204, CX3CL1, TBC1D9, LYPD1, PALMD, DEGS1, ZHX2, AKR7A2, CRIP2,
SLC19A2, MEIS2, SOX17, CAMK2N1, VTCN1, COL7A1, BIN1, FXYD5, TLE1, INHBB, CXCL5, HDAC4, NELL2, MB, GAS1, GMPR, COX7A1, GMDS, TWF2, TJP2, PRDX2, GIMAP6, CFB, SLC24A3, ARHGEF40,
LDLRAD4, MYCL, SNHG32, UBA7, PLXNA1, NAT1, BAMBI, CLTB, RNF167, LAMA5, SLC4A1, ESR1, RNF144A, LAMP5, MANSC1, CYRIA, IER5, AHNAK2, HSPA6, AGRN, FBXW7, CSF2RB, TSPAN15, MAPKAPK2, OPTN,
SRPX, TGFB2, LTBP2, WDFY3, CD74, SLC35A3, DIP2C, KIF20A, CXCL3, IER3, MX1, SERPINB7, LOXL2, NKG7, MLPH, NHS, CCN2, TCEAL9, ATF5, LBH, CCNG2, ANXA4, PF4, SMAD3, SELL,
DAAM1, AHNAK, LGR5, FABP4, CYP26B1, FZD6, HMG20B, COL4A1, PHLDA1, ALAS2, GATA3, LPAR2, ADGRL2, QPCT, ATF3, CD46, CTDSP1, TSPAN4, PLN, PCCA, GBP2, RIPK4, DAP, ID3, PPBP,
YPEL5, WNT5A, MCAM, NMU, BCHE, PTGS1, EFEMP1, CDC25B, CXCL8, APOD, SCUBE2, NELL1, SEMA3C, LEFTY1, SRC, FJX1, IFITM3, ARHGAP29, FKBP9, NINJ1, FXYD3, GNG11, H1-10, TNFAIP3, ACVR1

Decreased expression (248):
TLK2, MAP7, MED13, SFTPB, GLOD4, KPNA2, SMURF2, CEACAM6, NOL11, BEX1, KRT19, PSMD12, CBX1, TIMM22, SRSF1, GLUL, PSMC5, SPINK2, SFTPA2, SERPINE2, JMJD6, ATP5PD, NME1, SNX10, RBM34,
AKAP1, GRB2, SFTPD, PON3, PIEZO2, ALOX5AP, TPSAB1, GNA13, RPS6KB1, GAL, DNAJC7, MRPS7, KLF6, HELZ, MAOA, CTSZ, CADM1, NUP85, PRPSAP1, SFRP4, JPT1, CENPX, NEAT1, CHI3L1, MRPL58,
CANT1, CXADR, ACLY, HEATR1, MAGEA3, SFTPC, BTF3P11, ITGBL1, TACO1, NCK1, CCDC47, PRDX1, TRIM37, RAB14, TEX2, SPRR3, FTSJ3, RHOBTB3, DUSP1, UTP18, COBL, PTRH2, PHB1, FAM30A, DHX40,
POLG2, CD69, TFAM, BPTF, C4BPA, MTMR4, CASP2, CALCA, USP7, AMZ2, CPA3, RPS4Y1, LGALS3BP, NKX2-1, DNAJC2, PPARG, COIL, SPOP, DMTF1, ATP6V1C1, STRADA, PERP, TUBB2A, SLC1A3, TUBD1,
PLOD2, YWHAH, HSP90AA1, CGA, SRSF10, DDX42, HMGB1, RGS1, EIF5, HSD17B2, TDO2, IMPA2, DAPK1, LUC7L3, AKR1C2, SLC2A3, DHRS2, SPAG9, NPR3, RNFT1, H3-3B, HIP1, DSP, LYN, EIF4A3,
NFE2L1, SLC38A1, SLC35D1, TK1, NSF, COCH, AHCYL2, SEC14L1, ACOT13, STIP1, CSNK1D, MYH10, TANC2, COX6A1, H2BC5, DDX5, ACOX1, SCN3A, FRS2, MRPL36, PPFIA1, KCNK5, CASD1, TIPIN, TENT5A,
SERPINF1, SELENOT, ABHD17B, LRRC59, CTNNAL1, DCAF7, BPIFA1, FEM1C, CCNB1, SFN, FKBP11, RHOH, CERT1, PMS2P3, MRPL12, SLIT2, DNAJA1, PCLAF, GALNT14, HSD17B6, IL13RA2, EIF5A, PRTN3, HP, SLC27A2,
WFDC1, TCAF1, MRPS30, AFF4, GTF2I, CTPS1, C4BPB, GSTA1, MED1, MBIP, SNF8, HNRNPA2B1, EIF4G1, FGG, EIF2S3, MOXD1, WSB1, PPM1D, STK26, TOM1L1, TAF9, NPIPB3, PSMD11, RARRES2, MALL,
CDC6, CCT2, ETS1, CACYBP, FCN3, WASL, CMAHP, LSM12, LCP1, GGA3, SEPTIN9, MYB, DHFR, PPP4R3A, IDH3A, F3, NNT, ZWILCH, SGPP1, SUMO4, FAM117A, RABEP1, LPCAT1, LRRC37A4P, DUSP6,
XRCC4, U2AF1, CD44, BHMT2, STAC, CDO1, ECHDC1, FN3KRP, MAP1A, CCDC88A, GALNT12, AQP3, DENND1B, NBPF10, BAZ1B, RAD51C, BAALC, GINS2, RAN, SLC16A1, MPHOSPH6, CCT5, PAICS
